Organism: Homo sapiens
Source: Harmonizome dataset Tahoe Therapeutics Tahoe 100M Perturbation Atlas
Set type: drug perturbation
Association: gene-drug perturbation associations by differential expression of gene following drug perturbation
Measurement: gene expression by RNA-seq

Increased expression (100):
PABPC1, SMYD3, BNIP3, HSP90AB1, NTM, AKAP12, RAD51B, ITPR2, EPRS1, MTDH, LAMC1, P4HB, EEF2, NFIA, HSPD1, BMPR2, CPLANE1, SESN2, PDIA3, ERBB4, DSPP, SPIDR, DST, RPS6, GSPT1,
HCN1, SMC3, YBX1, MACF1, EIF4G3, RABGAP1L, VPS54, NKD1, GLI3, WWC2, ACAP2, MKI67, STAT1, EIF4G1, C7orf57, KTN1, EEF1A1, NFAT5, NALF1, PCBP2, REST, NGFR, HYOU1, HSPA9, TLN1,
CLPX, TMF1, HSPA4L, APLP2, PRTG, HSP90AA1, SET, CAMSAP2, PTPN11, SORBS2, RGL3, PDS5B, PEG10, FBXL17, IRF2BPL, METAP2, RPS2, RABGAP1, MYH9, RPL4, ZNF609, DMD, ERRFI1, PLPP1, FAR1,
POLR2B, NRDC, LPIN2, GPCPD1, TMEM165, ITGB1, SEC24B, NOP58, FAT1, HNRNPA1, MNAT1, TNRC18, PCBP1, LRBA, HERC1, HSPA4, PHC3, EIF3H, SOX5, TRPC4AP, SMC1A, ZFP30, RPL17-C18orf32, TBCD, VOPP1

Decreased expression (100):
- TMSB10 (thymosin beta 10)
- COL5A2 (collagen type V alpha 2 chain)
- CDH10 (cadherin 10)
- COL3A1 (collagen type III alpha 1 chain)
- ZFAND3 (zinc finger AN1-type containing 3)
- VIM (vimentin)
- PHIP (PHIP subunit of CUL4-Ring ligase complex)
- PCDH9 (protocadherin 9)
- TPT1 (tumor protein, translationally-controlled 1)
- CTNNA2 (catenin alpha 2)
- PTMA (prothymosin alpha)
- ADGRL2 (adhesion G protein-coupled receptor L2)
- LRRC4C (leucine rich repeat containing 4C)
- BACH2 (BACH transcriptional regulator 2)
- COL11A1 (collagen type XI alpha 1 chain)
- COL1A2 (collagen type I alpha 2 chain)
- IMMP2L (inner mitochondrial membrane peptidase subunit 2)
- RASAL2 (RAS protein activator like 2)
- ITGAV (integrin subunit alpha V)
- GPC3 (glypican 3)
- SLIT2 (slit guidance ligand 2)
- ZNF292 (zinc finger protein 292)
- SLC38A2 (solute carrier family 38 member 2)
- PGAP1 (post-GPI attachment to proteins inositol deacylase 1)
- BIRC6 (baculoviral IAP repeat containing 6)
- ISG15 (ISG15 ubiquitin like modifier)
- HMCN1 (hemicentin 1)
- ANKRD33B (ankyrin repeat domain 33B)
- SFRP4 (secreted frizzled related protein 4)
- ANKRD12 (ankyrin repeat domain 12)
- PRELID2 (PRELI domain containing 2)
- HNRNPC (heterogeneous nuclear ribonucleoprotein C)
- PARD3B (par-3 family cell polarity regulator beta)
- ZNF217 (zinc finger protein 217)
- B2M (beta-2-microglobulin)
- TENM3 (teneurin transmembrane protein 3)
- MED12L (mediator complex subunit 12L)
- ACTG1 (actin gamma 1)
- GAPDH (glyceraldehyde-3-phosphate dehydrogenase)
- MYL12B (myosin light chain 12B)
- STAU1 (staufen double-stranded RNA binding protein 1)
- RAB31 (RAB31, member RAS oncogene family)
- NCAM2 (neural cell adhesion molecule 2)
- VCL (vinculin)
- CAMTA1 (calmodulin binding transcription activator 1)
- FUS (FUS DNA/RNA binding protein)
- GULP1 (GULP PTB domain containing engulfment adaptor 1)
- RPL5 (ribosomal protein L5)
- CELF1 (CUGBP Elav-like family member 1)
- S100A10 (S100 calcium binding protein A10)
- PNISR (PNN interacting serine and arginine rich protein)
- MAP4K4 (mitogen-activated protein kinase kinase kinase kinase 4)
- PUM2 (pumilio RNA binding family member 2)
- MDK (midkine)
- ZNF207 (zinc finger protein 207)
- NFKBIA (NFKB inhibitor alpha)
- JMJD1C (jumonji domain containing 1C)
- PDE3A (phosphodiesterase 3A)
- G2E3 (G2/M-phase specific E3 ubiquitin protein ligase)
- DSCAM (DS cell adhesion molecule)
- PDE4D (phosphodiesterase 4D)
- GNAS (GNAS complex locus)
- CDH6 (cadherin 6)
- SPAG9 (sperm associated antigen 9)
- GLS2 (glutaminase 2)
- DPYD (dihydropyrimidine dehydrogenase)
- NIPBL (NIPBL cohesin loading factor)
- SYT1 (synaptotagmin 1)
- GALNTL6 (polypeptide N-acetylgalactosaminyltransferase like 6)
- ARHGAP15 (Rho GTPase activating protein 15)
- INTS6 (integrator complex subunit 6)
- ANXA2 (annexin A2)
- HMGB1 (high mobility group box 1)
- TNRC6B (trinucleotide repeat containing adaptor 6B)
- KCNQ5 (potassium voltage-gated channel subfamily Q member 5)
- RAD21 (RAD21 cohesin complex component)
- DOCK5 (dedicator of cytokinesis 5)
- SENP6 (SUMO specific peptidase 6)
- TTC28 (tetratricopeptide repeat domain 28)
- DIAPH3 (diaphanous related formin 3)
- KHSRP (KH-type splicing regulatory protein)
- ZCCHC7 (zinc finger CCHC-type containing 7)
- KIF13A (kinesin family member 13A)
- ADGRV1 (adhesion G protein-coupled receptor V1)
- KHDRBS1 (KH RNA binding domain containing, signal transduction associated 1)
- TMSB4X (thymosin beta 4 X-linked)
- ZC3HAV1 (zinc finger CCCH-type containing, antiviral 1)
- ZEB2 (zinc finger E-box binding homeobox 2)
- RPL9 (ribosomal protein L9)
- OASL (2'-5'-oligoadenylate synthetase like)
- MAP4 (microtubule associated protein 4)
- IL1RAPL1 (interleukin 1 receptor accessory protein like 1)
- HP1BP3 (heterochromatin protein 1 binding protein 3)
- BMPR1A (bone morphogenetic protein receptor type 1A)
- P4HA1 (prolyl 4-hydroxylase subunit alpha 1)
- MB21D2 (Mab-21 domain containing 2)
- CTSB (cathepsin B)
- USP25 (ubiquitin specific peptidase 25)
- CLIC4 (CLIC family member 4)
- ERC1 (ELKS/RAB6-interacting/CAST family member 1)

Set: Larotrectinib_NCI-H661
Larotrectinib perturbation in NCI-H661 cell line (Tahoe Therapeutics)
